Gene set: L-Menthol
Species: Homo sapiens
Database: Enrichr library Proteomics Drug Atlas 2023
Set type: proteins whose abundance changes after treatment with a compound
Resource: https://www.nature.com/articles/s41587-022-01539-0

Up-regulated or higher (146):
- AKNA (AT-hook transcription factor)
- ANAPC16 (anaphase promoting complex subunit 16)
- ARHGEF17 (Rho guanine nucleotide exchange factor 17)
- ARHGEF35 (Rho guanine nucleotide exchange factor 35)
- ARL14EP (ARF like GTPase 14 effector protein)
- ARMC7 (armadillo repeat containing 7)
- ASIC1 (acid sensing ion channel subunit 1)
- ASTE1 (asteroid structure-specific endonuclease 1)
- ATP5PF (ATP synthase peripheral stalk subunit F6)
- ATP6V1F (ATPase H+ transporting V1 subunit F)
- ATXN7L2 (ataxin 7 like 2)
- BID (BH3 interacting domain death agonist)
- BRK1 (BRICK1 subunit of SCAR/WAVE actin nucleating complex)
- BSDC1 (BSD domain containing 1)
- C2CD3 (C2 domain containing 3 centriole elongation regulator)
- CALM2 (calmodulin 2)
- CASKIN1 (CASK interacting protein 1)
- CASZ1 (castor zinc finger 1)
- CCDC85B (coiled-coil domain containing 85B)
- CCDC91 (coiled-coil domain containing 91)
- CCSER2 (coiled-coil serine rich protein 2)
- CDC37L1 (cell division cycle 37 like 1, HSP90 cochaperone)
- CHCHD4 (coiled-coil-helix-coiled-coil-helix domain containing 4)
- CHST7 (carbohydrate sulfotransferase 7)
- CIAO2B (cytosolic iron-sulfur assembly component 2B)
- CKS2 (CDC28 protein kinase regulatory subunit 2)
- CLTA (clathrin light chain A)
- CNTRL (centriolin)
- COA4 (cytochrome c oxidase assembly factor 4 homolog)
- COMMD8 (COMM domain containing 8)
- COMMD9 (COMM domain containing 9)
- COPZ1 (coat protein complex I subunit zeta 1)
- CSTF2 (cleavage stimulation factor subunit 2)
- CYB5A (cytochrome b5 type A)
- DBI (diazepam binding inhibitor, acyl-CoA binding protein)
- DCBLD1 (discoidin, CUB and LCCL domain containing 1)
- DCTPP1 (dCTP pyrophosphatase 1)
- DDX3Y (DEAD-box helicase 3 Y-linked)
- DIABLO (diablo IAP-binding mitochondrial protein)
- DIXDC1 (DIX domain containing 1)
- DNAJC24 (DnaJ heat shock protein family (Hsp40) member C24)
- DOHH (deoxyhypusine hydroxylase)
- DUSP7 (dual specificity phosphatase 7)
- DYRK2 (dual specificity tyrosine phosphorylation regulated kinase 2)
- ENC1 (ectodermal-neural cortex 1)
- FANCC (FA complementation group C)
- FN1 (fibronectin 1)
- FTH1 (ferritin heavy chain 1)
- GATC (glutamyl-tRNA amidotransferase subunit C)
- GINS4 (GINS complex subunit 4)
- GON7 (GON7 subunit of KEOPS complex)
- HEMK2 (HemK methyltransferase 2, ETF1 glutamine and histone H4 lysine)
- HGH1 (HGH1 cochaperone)
- HINT1 (histidine triad nucleotide binding protein 1)
- HSBP1 (heat shock factor binding protein 1)
- IQGAP2 (IQ motif containing GTPase activating protein 2)
- ISCA2 (iron-sulfur cluster assembly 2)
- JARID2 (jumonji and AT-rich interaction domain containing 2)
- KIAA0586 (KIAA0586)
- KIAA0825 (KIAA0825)
- KLHL15 (kelch like family member 15)
- KLHL2 (kelch like family member 2)
- LIPE (lipase E, hormone sensitive type)
- LSM1 (LSM1 homolog, mRNA degradation associated)
- LSM3 (LSM3 homolog, U6 small nuclear RNA and mRNA degradation associated)
- MAP3K12 (mitogen-activated protein kinase kinase kinase 12)
- MARK4 (microtubule affinity regulating kinase 4)
- MCFD2 (multiple coagulation factor deficiency 2, ER cargo receptor complex subunit)
- MCTP2 (multiple C2 and transmembrane domain containing 2)
- METTL26 (methyltransferase like 26)
- METTL5 (methyltransferase 5, N6-adenosine)
- MIEN1 (migration and invasion enhancer 1)
- MKX (mohawk homeobox)
- MRFAP1 (Morf4 family associated protein 1)
- MRPL12 (mitochondrial ribosomal protein L12)
- MSX1 (msh homeobox 1)
- MXRA7 (matrix remodeling associated 7)
- MYCBP (MYC binding protein)
- MYL3 (myosin light chain 3)
- MYL6 (myosin light chain 6)
- NDRG2 (NDRG family member 2)
- NDUFAB1 (NADH:ubiquinone oxidoreductase subunit AB1)
- NDUFS8 (NADH:ubiquinone oxidoreductase core subunit S8)
- NDUFV2 (NADH:ubiquinone oxidoreductase core subunit V2)
- NENF (neudesin neurotrophic factor)
- NMNAT3 (nicotinamide nucleotide adenylyltransferase 3)
- NR1D2 (nuclear receptor subfamily 1 group D member 2)
- NRBF2 (nuclear receptor binding factor 2)
- NUCB1 (nucleobindin 1)
- NUCB2 (nucleobindin 2)
- NUP62 (nucleoporin 62)
- PAFAH1B2 (platelet activating factor acetylhydrolase 1b catalytic subunit 2)
- PCDHGA10 (protocadherin gamma subfamily A, 10)
- PER2 (period circadian regulator 2)
- PEX19 (peroxisomal biogenesis factor 19)
- PEX5 (peroxisomal biogenesis factor 5)
- PFDN4 (prefoldin subunit 4)
- PFDN5 (prefoldin subunit 5)
- PGRMC1 (progesterone receptor membrane component 1)
- PIH1D1 (PIH1 domain containing 1)
- PIP (prolactin induced protein)
- PMF1 (polyamine modulated factor 1)
- POLQ (DNA polymerase theta)
- POLR2I (RNA polymerase II subunit I)
- POLR2J (RNA polymerase II subunit J)
- PPP1R2 (protein phosphatase 1 regulatory inhibitor subunit 2)
- PPP1R2B (PPP1R2 family member B)
- PSRC1 (proline and serine rich coiled-coil 1)
- PTMA (prothymosin alpha)
- RABEP1 (rabaptin, RAB GTPase binding effector protein 1)
- RARA (retinoic acid receptor alpha)
- RPAIN (RPA interacting protein)
- RPE (ribulose-5-phosphate-3-epimerase)
- RPLP1 (ribosomal protein lateral stalk subunit P1)
- S100A2 (S100 calcium binding protein A2)
- SBNO2 (strawberry notch homolog 2)
- SDR16C5 (short chain dehydrogenase/reductase family 16C member 5)
- SERF2 (small EDRK-rich factor 2)
- SGTA (small glutamine rich tetratricopeptide repeat co-chaperone alpha)
- SIRPA (signal regulatory protein alpha)
- SKP1 (S-phase kinase associated protein 1)
- SLC38A7 (solute carrier family 38 member 7)
- SMAD1 (SMAD family member 1)
- SPC24 (SPC24 component of NDC80 kinetochore complex)
- SPTB (spectrin beta, erythrocytic)
- SRI (sorcin)
- SS18L1 (SS18L1 subunit of BAF chromatin remodeling complex)
- SSNA1 (SS nuclear autoantigen 1)
- SVBP (small vasohibin binding protein)
- SYAP1 (synapse associated protein 1)
- SYTL3 (synaptotagmin like 3)
- TAF9B (TATA-box binding protein associated factor 9b)
- TICRR (TOPBP1 interacting checkpoint and replication regulator)
- TIGD5 (tigger transposable element derived 5)
- TIMM8B (translocase of inner mitochondrial membrane 8 homolog B)
- TPM1 (tropomyosin 1)
- TXN2 (thioredoxin 2)
- UNC13C (unc-13 homolog C)
- UQCRH (ubiquinol-cytochrome c reductase hinge protein)
- XTBD1 (XRN2 binding domain containing 1)
- ZNF100 (zinc finger protein 100)
- ZNF12 (zinc finger protein 12)
- ZNF16 (zinc finger protein 16)
- ZNF189 (zinc finger protein 189)
- ZNF263 (zinc finger protein 263)
- ZNF268 (zinc finger protein 268)

Down-regulated or lower (144):
EBAG9, TCEA2, KIRREL1, NDRG1, ZDHHC18, CCDC158, CPA4, APOE, PLEKHB2, IGFBP3, PRDM16, SERPINE1, UQCC2, SGSH, TFAP2C, MPV17, OTC, TMEM64, KCNN4, DZIP3, PACSIN1, MYH2, ELFN2, COX10, ZXDB,
AMMECR1L, HNF4A, PLK4, NF1, MITD1, SNX16, ARHGAP44, KLHL17, ING4, ADCK1, CD58, PCYT1A, CCDC57, RHOD, C4BPA, TM7SF3, STK17A, ALPK1, CNNM1, ARID3A, DHRS13, METTL22, TMEM179B, APOBEC3G, WWC2,
SGCE, RBM4B, PCBD2, ARL14EPL, MYADM, PARP3, CASP10, TBC1D32, MLLT6, ZBTB41, NIPSNAP3A, ARPP19, CHMP5, CCDC77, PRRG1, TM7SF2, CTHRC1, SLC27A1, ARHGEF37, PCNX1, CLN3, YIPF6, CAND2, FOXM1, LPIN3,
GSR, TEP1, RELT, MLXIPL, MKS1, ROGDI, CYP2U1, BCDIN3D, TNFRSF1A, TANC2, LETMD1, RHOQ, ATP6V0A1, AKT1S1, TSPAN15, S100A13, TMEM41B, ZFP36L1, RMDN2, RCAN3, PDIK1L, THSD4, NHSL1, DAP, CDC42EP2,
IGFBP5, AP4S1, SOX13, FAM124A, GRK5, FAM171A2, PCBD1, IFITM3, ZNF566, AP1S2, PRSS8, KDM5B, LMLN, CCNYL1, LAPTM4A, AMACR, FBXW4, MSL2, ABHD15, TNFRSF21, ENTPD5, CDPF1, XRCC5, POFUT3, YPEL5,
DDN, DNAJC30, QSOX1, NLRC3, ZCCHC14, SLC67A1, ENO1, WNK2, PRG4, PLAUR, SORBS1, MYOM3, ZHX2, AASS, TAB3, BRD3, C1QTNF3, STX17, SC5D
